Organism: Homo sapiens
Source: Harmonizome dataset NIBR DRUG-seq U2OS MoA Box Gene Expression Profiles
Set type: drug perturbation
Association: gene-drug perturbation associations by differential expression of gene following drug perturbation
Measurement: gene expression by RNA-seq

Increased expression (3):
COX7C, C19orf33, FAU

Decreased expression (5):
- SLC4A2 (solute carrier family 4 member 2)
- TMEM184B (transmembrane protein 184B)
- SRD5A1 (steroid 5 alpha-reductase 1)
- CCDC124 (coiled-coil domain containing 124)
- NSMCE2 (NSE2 SUMO ligase component of SMC5/6 complex)

Gene list: AA-35-QK71_0.01uM
Dose=0.01uM, Nepicastat, Dopamine-β-hydroxylase inhibitor targeting DBH (Novartis, 9796181)
Link: https://pubchem.ncbi.nlm.nih.gov/compound/9796181
